Organism: Homo sapiens
Source: Harmonizome dataset LINCS L1000 CMAP Chemical Perturbation Consensus Signatures
Set type: small molecule perturbation
Association: gene-small molecule associations by differential expression of gene following small molecule perturbation
Measurement: gene expression by L1000 assay

Increased expression (2):
- EPHA3 (EPH receptor A3)
- ZNF586 (zinc finger protein 586)

Decreased expression (1):
PARP2

Gene set: SA-1459256
